# FKBP2

Organism: Homo sapiens
Source: CM4AI KOLF21J CRISPRi Gene Perturbation Atlas, Harmonizome

Up-regulated genes (264):
ABCA4, ABCB1, ADAD1, ADAD2, ADCK5, AK2, AKNAD1, ANGPTL5, ANKRD26, AR, ARFGAP1, ARSJ, ASB15, ASB4, ASCL3, ASIC4, ATF6, ATP1A4, ATP6V0D2, ATP6V1G1, B4GALT2, BAG5, BMP5, BOLA2, BRDT,
BRWD1, BTAF1, BTN1A1, C13orf46, C17orf100, C6orf163, CA1, CABP4, CARD6, CARMIL3, CEACAM20, CEACAM21, CES4A, CFAP206, CFAP97D2, CHRM4, CIMAP1D, CLCA1, CLDN22, CLIP4, CNTF, CRELD2, CRYBB2, CRYGN, CSAG1,
CSNK2B, CST7, CT55, CTRB1, CTSW, CTXN2, CXorf58, CYP26C1, CYP4F22, CYP8B1, CYRIA, DDX43, DHRS9, DIPK2B, DMRTC1, DNAAF6, DNAH8, DUSP29, DUSP4, EHF, ELAC2, ELFN1, ELOA2, ENKD1, EPCIP,
EPS15L1, EPX, ERAP2, EREG, ERICH6B, ERLN, EVI2A, EVPL, EVPLL, FAM237B, FER1L6, FIBIN, FNDC1, FOXO3B, FSCN2, GABRA6, GALNT6, GJC2, GLP2R, GLYAT, GNAT2, GOLGA8R, GPR52, GPR62, GPR75,
GRIN2C, GRM2, GSPT1, GSTT4, HAGH, HAUS8, HBA1, HBA2, HMX1, HNRNPH3, HPCAL1, HPGDS, HRH4, HSPA1L, HUS1B, IL1R1, IMPG2, INHBB, IQCF1, IRX5, ISLR, ITGB2, ITIH6, IZUMO3, KCNA2,
KCNA7, KHDC1L, KLHL1, KLHL40, KLRF2, KPNA1, KRT17, KRT27, LAMTOR5, LCT, LDAF1, LDB3, LDHAL6B, LIN7C, LIPF, LOC122455340, LOC124904411, LOC124906892, LY6L, MAB21L3, MAG, MAJIN, MCCD1, MEFV, MISFA,
MSMO1, MT1G, MT1HL1, MYADML2, MYBPC3, MYC, MYH13, MYL10, MYL6B, MZB1, NAA11, NACA2, NDP, NGB, NID1, NLRP1, NLRP9, NUP153, NUTM2G, ODC1, OIT3, OPALIN, OR13G1, OR1C1, OR1R1,
OR51I2, OR5A1, OR7D2, OSR2, OSTN, OTUD6A, PARM1, PAX2, PCDHGB5, PDCD1, POPDC2, POU2AF1, PPEF2, PPIP5K1, PPP1R14D, PPP1R27, PROM1, PTP4A1, PTP4A2, PTPRC, RAPSN, RGS13, RGS8, RILPL2, RITA1,
RNASE11, RWDD4, SAA2, SACK1A, SBSN, SCN10A, SGCZ, SIRPB1, SLC12A3, SLC25A4, SLC25A52, SLC35F3, SLC36A3, SLC41A1, SLC6A3, SLC7A4, SLX1A, SMIM32, SP7, SPATA3, SPEM1, SPOUT1, SSTR3, ST3GAL4, STAM2,
STX11, STYXL2, SULT2A1, SVEP1, SYTL4, TAF1L, TAFA3, TAS1R3, TBC1D28, TCAF2, TCL1A, TDO2, TEX13C, TEX29, TF, TFAM, THSD7B, TIMD4, TM4SF20, TMEM176B, TNFSF13, TPSD1, TRPC4, TRPV5, TSPAN1,
TSPO, UGT2B17, USP26, USP31, VAV1, VTI1B, VWA7, WASHC1, WSB2, WTIP, XRCC1, ZNF235, ZNF541, ZNF568
